6603-0104
Homo sapiens, Enrichr library Proteomics Drug Atlas 2023

Set type: proteins whose abundance changes after treatment with a compound
Resource: https://www.nature.com/articles/s41587-022-01539-0

Up-regulated or higher (146):
ALPK1, ALPK3, AP1AR, ARL4A, AUNIP, B2M, B3GALNT1, B4GALT2, BAIAP2, BCDIN3D, BCORL1, BET1L, BIRC5, BOLA1, CCDC112, CCDC167, CDC20, CDC42SE2, CELSR3, CMC4, COA5, CR2, CREB3L2, CRELD1, CYP1A1,
CYP4F11, DCHS1, DEAF1, DEPDC7, DERPC, DIXDC1, DNAJC6, DUOX1, E2F2, EGR1, EIF5A2, ELFN1, ELL3, ERBB3, FAM234A, FAM89A, FBXO44, FCHSD1, GMCL2, GNB5, GPATCH4, GRK3, GTF2A1, H3C1, HAL,
HAUS7, HBA1, HECW1, HES1, HLA-F, HMGN3, HSF2, HSPA12B, IER3IP1, IFFO2, IL6ST, ISYNA1, KANK3, KCTD12, KIZ, KLHDC8B, KRT222, LCORL, LINS1, LRFN1, M1AP, MAF1, MCOLN2, METTL6, MIEF1,
MPHOSPH9, MSH5, NABP2, NAGS, NCKAP5L, NDUFAB1, NEIL3, NEU3, NQO1, NR2F2, NSUN3, NTSR1, OSER1, PARP8, PARPBP, PES1, PHETA1, PHF19, PLA2G12A, PLD6, POLR2K, POLR3K, PRKCH, PRMT6, PROSER3,
PTBP1, RCAN1, RIPK4, RNF166, RNFT2, S100A2, SDHAF3, SDHC, SERGEF, SERPING1, SFR1, SH3BGRL2, SLC37A1, SLC38A9, SLC6A9, SLX4IP, SMAD3, SMO, SOX12, SPATA20, SPHK2, SYT17, TANC2, TBC1D12, TCTN2,
TET3, TIGD5, TMOD2, TNFSF9, TOR1AIP2, TSLIG3C, TULP4, UBXN2A, UHMK1, VCF1, WDR5B, ZG16B, ZNF324, ZNF35, ZNF354A, ZNF511, ZNF57, ZNF600, ZNF697, ZNF814, ZRANB1

Down-regulated or lower (146):
- ABAT (4-aminobutyrate aminotransferase)
- ABCA12 (ATP binding cassette subfamily A member 12)
- ABHD4 (abhydrolase domain containing 4, N-acyl phospholipase B)
- ACTN4 (actinin alpha 4)
- ADGRL1 (adhesion G protein-coupled receptor L1)
- ADPRH (ADP-ribosylarginine hydrolase)
- ADSS1 (adenylosuccinate synthase 1)
- AFAP1L1 (actin filament associated protein 1 like 1)
- ALKBH6 (alkB homolog 6, nucleotide demethylase)
- AMOT (angiomotin)
- ANKRD10 (ankyrin repeat domain 10)
- ANKRD2 (ankyrin repeat domain 2)
- ANTXR2 (ANTXR cell adhesion molecule 2)
- APOE (apolipoprotein E)
- ARG2 (arginase 2)
- ARHGEF10L (Rho guanine nucleotide exchange factor 10 like)
- ARHGEF4 (Rho guanine nucleotide exchange factor 4)
- ARHGEF40 (Rho guanine nucleotide exchange factor 40)
- ARSD (arylsulfatase D)
- ASPHD2 (aspartate beta-hydroxylase domain containing 2)
- ATP6V0C (ATPase H+ transporting V0 subunit c)
- BACH2 (BACH transcriptional regulator 2)
- BRWD3 (bromodomain and WD repeat domain containing 3)
- C7 (complement C7)
- CAPZB (capping actin protein of muscle Z-line subunit beta)
- CAV2 (caveolin 2)
- CCDC158 (coiled-coil domain containing 158)
- CCT6B (chaperonin containing TCP1 subunit 6B)
- CD44 (CD44 molecule (IN blood group))
- CD58 (CD58 molecule)
- CD63 (CD63 molecule)
- CERCAM (cerebral endothelial cell adhesion molecule)
- CETN1 (centrin 1)
- CIC (capicua transcriptional repressor)
- CREG1 (cellular repressor of E1A stimulated genes 1)
- CRIP2 (cysteine rich protein 2)
- CSGALNACT2 (chondroitin sulfate N-acetylgalactosaminyltransferase 2)
- DCAF6 (DDB1 and CUL4 associated factor 6)
- DGCR2 (DiGeorge syndrome critical region gene 2)
- DMTF1 (cyclin D binding myb like transcription factor 1)
- DNAJB9 (DnaJ heat shock protein family (Hsp40) member B9)
- DNM1 (dynamin 1)
- ELK3 (ETS transcription factor ELK3)
- ENOX2 (ecto-NOX disulfide-thiol exchanger 2)
- EPHA4 (EPH receptor A4)
- ETS2 (ETS proto-oncogene 2, transcription factor)
- F2RL1 (F2R like trypsin receptor 1)
- FBXL2 (F-box and leucine rich repeat protein 2)
- FITM2 (fat storage inducing transmembrane protein 2)
- FRMPD3 (FERM and PDZ domain containing 3)
- FSTL1 (follistatin like 1)
- FUT8 (fucosyltransferase 8)
- GFOD1 (Gfo/Idh/MocA-like oxidoreductase domain containing 1)
- GGACT (gamma-glutamylamine cyclotransferase)
- GGT7 (gamma-glutamyltransferase 7)
- GUCD1 (guanylyl cyclase domain containing 1)
- HDAC11 (histone deacetylase 11)
- HIVEP2 (HIVEP zinc finger 2)
- HOMEZ (homeobox and leucine zipper encoding)
- IP6K2 (inositol hexakisphosphate kinase 2)
- JPT1 (Jupiter microtubule associated homolog 1)
- KLK6 (kallikrein related peptidase 6)
- KLK7 (kallikrein related peptidase 7)
- LDHD (lactate dehydrogenase D)
- LIME1 (Lck interacting transmembrane adaptor 1)
- LRP10 (LDL receptor related protein 10)
- MAGEF1 (MAGE family member F1)
- MAP3K1 (mitogen-activated protein kinase kinase kinase 1)
- METTL22 (methyltransferase 22, Kin17 lysine)
- MFSD8 (major facilitator superfamily domain containing 8)
- MISP3 (MISP family member 3)
- MLH3 (mutL homolog 3)
- MOCS2 (molybdenum cofactor synthesis 2)
- MRC2 (mannose receptor C-type 2)
- MYH13 (myosin heavy chain 13)
- MYO3A (myosin IIIA)
- NBR1 (NBR1 autophagy cargo receptor)
- NFYB (nuclear transcription factor Y subunit beta)
- NHSL1 (NHS like 1)
- NMU (neuromedin U)
- NOL3 (nucleolar protein 3)
- NPNT (nephronectin)
- OSMR (oncostatin M receptor)
- PAH (phenylalanine hydroxylase)
- PCDH1 (protocadherin 1)
- PCSK9 (proprotein convertase subtilisin/kexin type 9)
- PDE2A (phosphodiesterase 2A)
- PEX26 (peroxisomal biogenesis factor 26)
- PKHD1L1 (PKHD1 like 1)
- PKM (pyruvate kinase M1/2)
- PLA2G6 (phospholipase A2 group VI)
- PLCD1 (phospholipase C delta 1)
- PLEKHA3 (pleckstrin homology domain containing A3)
- PLEKHG1 (pleckstrin homology and RhoGEF domain containing G1)
- PLEKHM1 (pleckstrin homology and RUN domain containing M1)
- PML (PML nuclear body scaffold)
- PRMT2 (protein arginine methyltransferase 2)
- PROS1 (protein S)
- PTGES (prostaglandin E synthase)
- RASGRP2 (RAS guanyl releasing protein 2)
- RBP7 (retinol binding protein 7)
- REV3L (REV3 like, DNA directed polymerase zeta catalytic subunit)
- RIOX1 (ribosomal oxygenase 1)
- RNF167 (ring finger protein 167)
- RPP21 (ribonuclease P subunit p21)
- SASH1 (SAM and SH3 domain containing 1)
- SCD (stearoyl-CoA desaturase)
- SCRN3 (secernin 3)
- SLC25A44 (solute carrier family 25 member 44)
- SLC27A3 (solute carrier family 27 member 3)
- SLC38A2 (solute carrier family 38 member 2)
- SLC39A11 (solute carrier family 39 member 11)
- SOCS2 (suppressor of cytokine signaling 2)
- SP100 (SP100 nuclear body protein)
- SPIDR (scaffold protein involved in DNA repair)
- SRSF8 (serine and arginine rich splicing factor 8)
- STARD5 (StAR related lipid transfer domain containing 5)
- SUCO (SUN domain containing ossification factor)
- TANK (TRAF family member associated NFKB activator)
- TFAP2E (transcription factor AP-2 epsilon)
- TFR2 (transferrin receptor 2)
- TLL2 (tolloid like 2)
- TMC6 (transmembrane channel like 6)
- TMEM101 (transmembrane protein 101)
- TMEM200A (transmembrane protein 200A)
- TMEM39A (transmembrane protein 39A)
- TMEM41B (transmembrane protein 41B)
- TMEM51 (transmembrane protein 51)
- TNS2 (tensin 2)
- TPM4 (tropomyosin 4)
- TPPP (tubulin polymerization promoting protein)
- TRPM7 (transient receptor potential cation channel subfamily M member 7)
- TSKU (tsukushi, small leucine rich proteoglycan)
- TSPAN15 (tetraspanin 15)
- TSR2 (TSR2 ribosome maturation factor)
- TYSND1 (trypsin like peroxisomal matrix peptidase 1)
- UBE2E2 (ubiquitin conjugating enzyme E2 E2)
- VAV1 (vav guanine nucleotide exchange factor 1)
- ZC3H12A (zinc finger CCCH-type containing 12A)
- ZC3H6 (zinc finger CCCH-type containing 6)
- ZFYVE28 (zinc finger FYVE-type containing 28)
- ZNF2 (zinc finger protein 2)
- ZNF544 (zinc finger protein 544)
- ZNF653 (zinc finger protein 653)
- ZNF77 (zinc finger protein 77)
- ZSCAN31 (zinc finger and SCAN domain containing 31)
